# DVL3

Organism: Homo sapiens
Source: Harmonizome dataset LINCS L1000 CMAP CRISPR Knockout Consensus Signatures
Set type: gene perturbation
Association: gene-gene associations by differential expression of gene A following perturbation of gene B
Measurement: gene expression by L1000 assay

dishevelled segment polarity protein 3. This gene is a member of a multi-gene family which shares strong similarity with the Drosophila dishevelled gene, dsh. The Drosophila dishevelled gene encodes a cytoplasmic phosphoprotein that regulates cell proliferation. [provided by RefSeq, Jul 2008] (NCBI Entrez Gene Database, 1857)

Increased expression (249):
KYNU, LMO2, KRT23, SSBP2, MMP10, LUM, TM4SF1, ATF3, CFI, ST6GALNAC2, INPP4B, PLAT, CHGB, MMP1, NTS, NELL2, LYPD1, CPVL, NHS, CRABP2, CD36, SERPINB1, EDNRB, DUOX2, DLD,
FABP4, HOXB2, BST2, DMAC2L, ADM, PSMD10, DCN, DLK1, LGALS13, OXTR, ACTA2, ZIC1, RND3, CFD, DKK1, PPA1, ADGRG2, SMARCA1, PLIN2, LGALS4, LGALS3BP, CITED1, ANPEP, LRRN3, HSPA1A,
MSL1, VNN1, LDLR, ARID4A, CYP3A5, FGFR2, HOXB6, LAGE3, MFAP5, CAST, NES, ASAP2, ACAA2, IMPDH2, GAS1, SELENOP, UCP2, GDF15, DEFB1, PPBP, AP1S2, PIGP, RIMBP2, CLTB, HNMT,
SLC6A14, STUB1, SERPINB6, HS2ST1, BCAT1, RALB, MXRA5, IER5, TFPI, PRKCH, SEMA3B, MS4A4A, IFITM1, MTUS1, OXA1L, TMPRSS4, PCOLCE, RTN2, SULT1A1, CLIC5, ALDOB, GASK1B, MGAM, DALRD3, GABRP,
PWP1, IFRD2, TFDP1, AK2, SHOX2, RGS4, SLC14A1, SMAD3, IGFBP1, DNASE1L1, FOXF2, MT1F, GNA13, CDC20, S100A8, ABCG2, ARMCX3, METTL9, LXN, IQGAP2, LIMA1, LAMA2, NSG1, PTPRK, SMPDL3A,
OBSL1, BBIP1, MET, PDGFD, RPA3, CXCL1, GCH1, SLC39A4, STMN2, CD163, MAGEA12, SUPV3L1, IDH3A, MTMR11, CETN2, TRIM2, PRRG1, MVP, DPYD, GPX2, B3GNT2, ZFP36, CP, SMARCD3, SMC1A,
VSIG4, MEN1, MAB21L1, TIMM9, GBP2, TMC5, TCTA, LHFPL2, AMH, MBOAT7, NSDHL, VEGFC, CTSB, FBXO21, LY6E, CD59, SH3GLB1, ESD, PIR, L1CAM, ARMCX1, MT2A, GABRE, COL3A1, ICAM3,
MAGEA3, CLNS1A, COX17, PHF11, SLC7A1, IFIT1, CCDC90B, OASL, SPATA20, PLK2, TRIOBP, CRISPLD2, GNAS, NPY1R, DDR2, TMEM230, ST6GALNAC5, STON1, ACAT2, SULT1A2, CFH, IFRD1, C5AR1, HCFC1R1, PCBP2,
NRAS, GATA6, ECH1, F2RL1, PRAF2, CAMK2N1, SLC2A10, MRPS16, TRIM29, DAXX, HMGA1, S100A11, MT1HL1, CSNK2B, BID, MT1G, RHOQ, MT1H, CCDC68, TAF9B, IFI44, TMEM14A, GPRC5A, CXCL14, EIF4EBP1,
RBBP4, ANXA10, SLC7A11, CFTR, CEP15, CGGBP1, RHOBTB1, IL15, ZNF706, PBLD, FCGBP, DST, GSTK1, ACTG2, KLF10, LMAN1, KIF2C, MEIS1, LETMD1, HMGN5, CCNG1, OAS1, RCAN1, BBOX1

Decreased expression (249):
TPSAB1, SFRP4, MICAL2, GAPDH, ADIRF, HTRA1, IRS2, SERINC5, NFATC3, MYB, FAM171A1, DHDDS, ABCC4, NLRP2, LEF1, CRYBG1, CXCR4, GOLM1, EPHX1, TFF3, STXBP2, BAX, AZGP1, MMP9, TFPI2,
COL4A2, H1-0, COQ8A, CHERP, NDRG1, TCF4, SFRP1, MPO, HNRNPA0, ODC1, PTK2B, CXCL9, CSRP3, STK26, SLC26A2, JCHAIN, NETO2, ZFP36L1, HMGCS2, AMACR, SYNE1, ZHX2, CEACAM6, P4HB, SPINT2,
SCD, KLHL24, PLPP1, MAP7, BASP1, DEFA4, TNS3, RFTN1, FOXN3, MAOA, TSPAN5, FUCA1, CADM1, NOTCH2NLA, NR3C1, THY1, BMP2K, SFTPB, KDM7A, AQP1, COL11A1, ZBTB20, NXN, RFC5, CELF2,
MAMLD1, GNAI1, SMURF2, CREB3L2, PELI1, BAMBI, SFTPA2, CIT, ELANE, CHI3L1, SERPINE2, CCNB2, RPS6KA2, HERPUD1, MSMB, RBM38, PPP3CA, GLG1, CCL19, NFIB, VAMP1, PRG2, HELLS, IGFBP2, ENC1,
GNPTAB, EIF5A, SPOCK1, C2CD2, MKNK2, SPTAN1, PRELP, APMAP, ATP2A3, GARS1, NMT2, EREG, APLP2, CRYM, LTF, HECA, OS9, RNASE3, ZNF124, MS4A3, CHKB, ARG1, PDAP1, ZNF395, RAD23B,
S100A2, H2BC5, KLHL21, GNG11, TIAM1, TSPYL5, MARCHF8, PDIA3, OVGP1, COMP, DNMT3A, ZW10, UBQLN2, LEPR, NR1H2, EFR3A, SLC38A1, RELB, CLSTN1, POLE3, ERG, BPI, NOTCH3, RAMP1, TOB1,
DCAF15, FASN, RAP2A, ABI1, TESMIN, CAMP, FBN1, TTN, HOPX, BSG, P3H2, RASAL1, TRPM4, TBL1XR1, TUBB2A, ACAN, AZU1, CD79A, MZB1, PGGHG, NID2, CPA3, TCL1B, WIPI2, BAIAP2,
POU2AF1, SCGB1D2, WWP2, NOTCH2, TMED9, PDGFC, TNIK, THBS4, ISG15, CNTNAP2, H2AZ2, IL17RB, GCLC, SPOCK2, IFNAR1, RPP38, GNA15, PCTP, NKX3-1, GGH, ATF7IP, MCTP2, STAM, EPAS1, CCNG2,
RMND5A, CCNF, AEBP1, SERPINI1, TRH, STK10, SESN1, ENDOD1, MIS18BP1, KRT14, EPHA4, HMGB3, IL10RA, EPB41L4B, DSE, TNS1, AP1S1, BPIFA1, POLG2, SNRPA1, PPP3R1, ECT2, UBE2E1, UGT8, CNN3,
PHF20, CD83, PRKDC, LAMP5, MAGED1, MEX3D, NUPR1, CDC25B, PLA2G4A, CACNA1D, CYP27B1, CST7, GNB1, AQP9, KIF20A, TAL1, RRM2, PIK3R1, CD9, TUFT1, ANKRD36, SLC35F2, GFOD1, INPP5A

Link: https://ncbi.nlm.nih.gov/gene/1857
